BRD-A39093044_2-[(chloroacetyl)(3-methoxyphenyl)amino]-N-(2-phenylethyl)-2-thien-2-ylacetamide_MCF7_24.0_h_10.0_um
Homo sapiens, Harmonizome dataset LINCS L1000 CMAP Signatures of Differentially Expressed Genes for Small Molecules

Set type: small molecule perturbation
Association: gene-small molecule associations by differential expression of gene following small molecule perturbation
Measurement: gene expression by L1000 assay

Increased expression (97):
- 1060P11.3
- A2M (alpha-2-macroglobulin)
- ABCC3 (ATP binding cassette subfamily C member 3)
- ABHD4 (abhydrolase domain containing 4, N-acyl phospholipase B)
- AKAP8L (A-kinase anchoring protein 8 like)
- AKR1B10 (aldo-keto reductase family 1 member B10)
- AKR1C1 (aldo-keto reductase family 1 member C1)
- AKR1C2 (aldo-keto reductase family 1 member C2)
- AKR1C3 (aldo-keto reductase family 1 member C3)
- AREG (amphiregulin)
- ASAP2 (ArfGAP with SH3 domain, ankyrin repeat and PH domain 2)
- ASNS (asparagine synthetase (glutamine-hydrolyzing))
- ATP2B1 (ATPase plasma membrane Ca2+ transporting 1)
- BMP7 (bone morphogenetic protein 7)
- BNIP3 (BCL2 interacting protein 3)
- BRD4 (bromodomain containing 4)
- CBS (cystathionine beta-synthase)
- CD44 (CD44 molecule (IN blood group))
- CDKN1A (cyclin dependent kinase inhibitor 1A)
- CES1 (carboxylesterase 1)
- CHST7 (carbohydrate sulfotransferase 7)
- CTTN (cortactin)
- CYP1B1 (cytochrome P450 family 1 subfamily B member 1)
- DKK1 (dickkopf Wnt signaling pathway inhibitor 1)
- DUSP4 (dual specificity phosphatase 4)
- EMC3 (ER membrane protein complex subunit 3)
- EPAS1 (endothelial PAS domain protein 1)
- EPHX1 (epoxide hydrolase 1)
- ETV5 (ETS variant transcription factor 5)
- FABP4 (fatty acid binding protein 4)
- FOSL1 (FOS like 1, AP-1 transcription factor subunit)
- FTH1 (ferritin heavy chain 1)
- G0S2 (G0/G1 switch 2)
- G6PD (glucose-6-phosphate dehydrogenase)
- GAA (alpha glucosidase)
- GABRE (gamma-aminobutyric acid type A receptor subunit epsilon)
- GADD45A (growth arrest and DNA damage inducible alpha)
- GCLC (glutamate-cysteine ligase catalytic subunit)
- GCLM (glutamate-cysteine ligase modifier subunit)
- GDF15 (growth differentiation factor 15)
- GPI (glucose-6-phosphate isomerase)
- GPX2 (glutathione peroxidase 2)
- GSDME (gasdermin E)
- HMOX1 (heme oxygenase 1)
- HOMER1 (homer scaffold protein 1)
- HSPA1A (heat shock protein family A (Hsp70) member 1A)
- HTATIP2 (HIV-1 Tat interactive protein 2)
- IDS (iduronate 2-sulfatase)
- IER5 (immediate early response 5)
- KCNAB1 (potassium voltage-gated channel subfamily A regulatory beta subunit 1)
- KLF5 (KLF transcription factor 5)
- KRT6A (keratin 6A)
- KTN1 (kinectin 1)
- LAMP3 (lysosome associated membrane protein 3)
- LRP8 (LDL receptor related protein 8)
- LYN (LYN proto-oncogene, Src family tyrosine kinase)
- MAFG (MAF bZIP transcription factor G)
- ME1 (malic enzyme 1)
- NQO1 (NAD(P)H quinone dehydrogenase 1)
- OLFM4 (olfactomedin 4)
- PCDH9 (protocadherin 9)
- PCSK1N (proprotein convertase subtilisin/kexin type 1 inhibitor)
- PDGFA (platelet derived growth factor subunit A)
- PGLS (6-phosphogluconolactonase)
- PHGDH (phosphoglycerate dehydrogenase)
- PHLDA1 (pleckstrin homology like domain family A member 1)
- PIR (pirin)
- PLPP3 (phospholipid phosphatase 3)
- PTN (pleiotrophin)
- PTX3 (pentraxin 3)
- RAP1GAP (RAP1 GTPase activating protein)
- S100A8 (S100 calcium binding protein A8)
- S100A9 (S100 calcium binding protein A9)
- S100P (S100 calcium binding protein P)
- SCRIB (scribble planar cell polarity protein)
- SDC4 (syndecan 4)
- SFN (stratifin)
- SH3BGRL3 (SH3 domain binding glutamate rich protein like 3)
- SLC48A1 (solute carrier family 48 member 1)
- SLC7A11 (solute carrier family 7 member 11)
- SNAI2 (snail family transcriptional repressor 2)
- SQSTM1 (sequestosome 1)
- TALDO1 (transaldolase 1)
- TBX3 (T-box transcription factor 3)
- TENT5A (terminal nucleotidyltransferase 5A)
- TFE3 (transcription factor binding to IGHM enhancer 3)
- THBD (thrombomodulin)
- TIMP1 (TIMP metallopeptidase inhibitor 1)
- TMEM158 (transmembrane protein 158)
- TUBB2A (tubulin beta 2A class IIa)
- TXNRD1 (thioredoxin reductase 1)
- VEGFA (vascular endothelial growth factor A)
- VPS28 (VPS28 subunit of ESCRT-I)
- WDR45 (WD repeat domain 45)
- ZIC1 (Zic family zinc finger 1)
- ZNF91 (zinc finger protein 91)
- ZYX (zyxin)

Decreased expression (79):
CD200 CCNA2 CA9 MBP COL1A2 DTL TFF1 BCL11B EFHD1 RFX5 NAP1L1 TMPO DEPTOR NR2F2 RFC2 MUC1 DNAJC12 CA12 PLAAT4 MPC2 TUBB ENPP2 ELOVL6 TYMS LRIG1
LOC100505650 POLE2 NHERF1 PTGER3 CDK1 GLRX NPY1R CENPU NBN PKIG DHFR AGR2 TNFSF10 ESR1 TSPAN6 DPYSL2 PRSS23 ARHGDIB RHOB GINS1 TOX3 HNRNPDL PDZK1 TSPAN13 RAB25
SLC19A2 TUBA1A PCNA SLC27A2 NEDD9 HPGD FLNB TXNIP SLC1A1 UGCG TFF3 SIAH2 POLG2 CYB5A MGP SUB1 DCPH1 CKS2 NAT1 SPDEF EIF1AX SCP2 MYB RETREG1 PLS1
XBP1 STMN1 MSH6 EFEMP1
